Organism: Homo sapiens
Source: Enrichr library LINCS L1000 Chem Pert Consensus Sigs
Set type: genes differentially expressed after treatment with a drug or compound
Resource: https://maayanlab.cloud/sigcom-lincs/#/Download

Up-regulated or higher (247):
ABAT ABHD5 ADA2 ADD3 ADK AEBP1 AK1 ALDH5A1 ANXA1 APOL2 APOO ARF3 ARG1 ARHGEF6 ARPC5L ASH2L ATP10B ATP6V1G1 AUTS2 BAD BGN BIRC3 BMP4 BMP7 BSCL2
BTN3A1 CAPN1 CARHSP1 CARMIL1 CASP10 CCDC6 CCK CCND2 CD58 CDC25A CDC25B CDC37L1 CDC42 CDCA4 CEACAM5 CEMIP CETN2 CHST15 CIAO3 CILP CKB CKS2 CLEC2B CMAS CMC2
COG7 COMP COX7B CP CRIP1 CTSS CXCL10 CXCL6 CXCL8 CYB5B CYCS DLD DMAC2L DNAJA1 DNM1L DUOX2 E2F2 EAPP EFNB2 EIF5 EIF5A ERGIC2 ERP44 ESYT1 FABP5
FABP7 FAM111A FAXDC2 FBXO11 FGFBP1 FKBP1B FYB1 GADD45B GADD45G GAP43 GAS1 GASK1B GGCT GGH GLUL GOLT1B GTPBP8 HES1 HIGD1A HMGA2 HPGD HSP90AA1 HSPD1 ID1 ID2
ID3 ID4 IDE IDS IFRD2 IFT25 IKZF1 IL13RA2 INPP5F ITCH ITPKB KLF2 KLK10 KLK11 KRCC1 LAMP5 LAP3 LCN2 LEFTY1 LEMD3 LRRN3 LSM5 MAFB MAL MAPK1
MCTS1 ME1 MEF2A MEOX2 METRN MGST3 MLF1 MMP10 MMP3 MNAT1 MRPL42 MRPL49 MRPS16 MRTFB MSX1 MT1H MT1HL1 MT1X MXD1 NAMPT NAPG NAT1 NCBP1 NDN NDP
NDUFA1 NDUFA8 NEBL NFATC3 NKX3-1 NME4 NME5 NOX1 NPIPB3 NRIP3 NUDT4 NUP58 OLFML3 OSTF1 PCP4 PEG3 PGAM1 PHLDA1 PI3 PIGP PIN1 PLA2G2A PLBD1 PLP1 PLSCR4
PMP2 POLE3 POLR2G PPA1 PPIF PPP1R13B PRDX2 PRKAR2B PRPF4 PSMA6 PTBP3 PTTG1 RAC2 RALB RAP1B RBM34 RBP1 RCN2 RGCC RIDA RIPOR2 RPS26 S100B S100P SCP2
SEC61G SELL SERPINA3 SERPINB4 SFRP4 SH3BGR SLC12A2 SLC25A14 SLC31A1 SLC38A2 SLC39A4 SLPI SORD SPON1 SRPX2 SRSF10 SST STEAP1 STIMATE STK10 TAC1 TAL1 TCIM TCN1 TF
TLE4 TMBIM4 TMEM47 TMEM50B TMOD1 TMPRSS4 TNFAIP2 TREM1 TRMT112 TSPAN6 TSPYL5 UQCR11 UQCRH VAMP1 VAMP5 VAV3 VCL VCPKMT VDAC2 VWA5A YAP1 ZC3HAV1

Down-regulated or lower (248):
PLS1, STAP1, ADAMTS1, SLC29A1, SASH1, SLC16A6, RND3, IPO13, EPS8L2, ADRB2, CASP3, TLR4, P3H2, SRPX, ANKRD28, FST, RUBCN, PDZK1, CD74, PDLIM1, PCGF2, LDOC1, PLD3, SPOCK1, SHTN1,
SLC17A4, ANXA4, SDC1, TFPI2, AHR, CD55, OBSL1, SETBP1, POGK, MGAT4B, P2RX4, ARHGAP29, FADS2, COL4A5, CDCP1, GALNT14, ENPP2, PPP2R3A, GJA1, DSP, SOX9, LRIG1, DST, QSOX1, NAV3,
PLA2G4A, ABCA2, TM4SF1, AQP8, INSM1, NUCB1, PKN1, VEGFC, HMGCS1, MAN2A1, ACADVL, AKT1, HNMT, CNPY3, CHST2, PGAP3, NOTCH1, ACTG2, PDGFC, CSRP1, PLXNB2, SLC1A1, TMEM158, GPC3, SCD5,
ADAMTS5, ABCC8, SEZ6L2, TMEM131, HIP1R, FBLN1, NT5DC2, UGDH, LAMA5, SFTPC, EHD2, S100A8, DPP4, TSPAN4, FAM110B, GATM, LIMCH1, PCDH17, HSD17B2, AKR1C3, LRFN4, PFKL, KCNJ2, SLC6A8, ADAMDEC1,
PKP4, FZD6, FARP1, REV3L, ACSL1, SMTN, ANPEP, EMID1, LYPD3, DHDDS, TRIM13, PLXNA2, F13A1, PLCB1, DEGS1, SLC4A2, TPSAB1, VEGFA, PIK3CA, DDAH1, MVP, SLC7A9, KRT7, MEST, ATN1,
GUCA2B, SERPINB2, KRT23, JUND, CLIC3, KANK1, CCL8, AGAP1, SLC26A3, WDR13, MGLL, SRC, SPART, ACSL4, AKR1C1, ATP13A3, SFRP1, PLAGL1, ASPH, CA4, DAPK1, EXT1, TPSB2, CYFIP2, TRPS1,
NVL, SLC47A1, NREP, RTN1, UBB, MCTP1, RIN2, CYP1B1, EXPH5, PLXND1, TIMM9, TGFA, CADM1, SCGB2A2, FZD10, FSD1, DMPK, WIF1, GPNMB, USP13, SPP1, CDR2L, TFRC, CLGN, SFTPA2,
RFTN1, SRGN, TBC1D9, CD44, SLC3A1, CRIM1, PACSIN2, TMPRSS3, CDKN2A, DRAM1, HLA-B, PXN, GADD45A, PEG10, KRT18, PAX6, CLDN3, TOX3, ZNF91, TUBA1A, GSDME, ARNT2, CBS, RNH1, IL1B,
NR3C1, SFTPB, FUT1, P4HB, PIEZO2, MTCL1, GRB7, FZD2, THBS1, FAM50A, PGRMC2, AMOTL2, CHGB, UGT2A3, ST18, SCGB1D2, VLDLR, GPM6A, SCUBE2, FASN, EFHD1, DKK1, LRP12, RTN2, AKR1B10,
SEMA3C, FBN2, SLC26A2, TCF7L1, AKR1C2, SULT1C2, MEF2C, GNG11, CDK18, UBE2J1, ADA, ASAP2, NOVA1, PRSS21, TSPAN9, PLCB3, ZIC1, ENPP4, TTN, PPL, NDRG1, KCNK3, TRIB3

Set: Cinepazide
